# MGS1020 Murine C2C12 myotube 24h diff v 12h diff GSE16992

Organism: Mus musculus
Source: Enrichr library SysMyo Muscle Gene Sets
Set type: genes differentially expressed in disease samples or models against controls
Resource: http://sys-myo.rhcloud.com/

Down-regulated or lower (141):
Tmem65 Gnai1 Thbd Hspb6 Upf3b Pdk4 Ugcg Frs2 Fkbp7 Ankrd28 Ro60 Rcan2 Acbd5 Lysmd3 Asap1 Hgf Ccnb1 Tmod3 Aplp2 Tmem184c Smc4 Gpr176 Omd Kitl Cthrc1
Bltp3b Serpinb6b Ly6a Sdc2 Phldb2 Zic1 Daam1 Pltp Pitx2 Igfbp6 Sema3d Cflar Aqp5 Ptpn4 Gas1 Hycc2 Dynlt3 Crebrf Thbs1 Oxct1 Col8a2 Prkg2 Pde3b Rock1 Ift74
LHFP Zfhx4 Gnai3 Aqp1 Stag2 Ebf3 Mir100hg Plscr1 Cyb5a Ugdh Angpt1 BC023829 P4ha3 Gprin3 Kmt2e Tcaf2 Fbxo32 Tmpo Mier1 Hmgcs1 Clk1 Smc2 Sh3bgrl Fam111a Sec16b
Ifi202b Dync1i1 Ephb6 Lox Nrp1 Zfp53 Man2a1 Nid1 Rasa1 Zfp160 Rnd3 S1pr3 Pmp22 Gstm1 Dnm3os Cxcl12 Birc5 Hsp90b1 Erbin Dipk2a Sesn3 Cxcl1 Uba6 Ncapg2 Myo5a
Ehd3 Il1rn Ogn Hoxa11os Fmr1 Dmp1 H3f3b Gulp1 Golm2 Snai2 Adgrl2 Cwf19l2 Tmem123 Alcam Tmem47 Inhbb Dab2 Pcdh19 Ccdc122 Sash1 Maf Mgp Srpx2 Ccdc88a Nid2
Tacc3 Shcbp1 Rab13 Col12a1 6720427I07Rik Ccdc80 Cadm1 Emb Top2b Prrx2 Lgals9 Pnn Cd9 Zfp386 Clmp Ephx1

Study: GSE16992
